Organism: Homo sapiens
Source: DSigDB
Evidence: expression signature from Connectivity Map microarrays

Down in HL60 cells (145):
- SNHG3 (small nucleolar RNA host gene 3)
- SIGMAR1 (sigma receptor chaperone 1)
- IDH3A (isocitrate dehydrogenase (NAD(+)) 3 catalytic subunit alpha)
- ASNS (asparagine synthetase (glutamine-hydrolyzing))
- PLXNA1 (plexin A1)
- RBFA (ribosome binding factor A)
- ABCE1 (ATP binding cassette subfamily E member 1)
- BCL2 (BCL2 apoptosis regulator)
- OSBPL1A (oxysterol binding protein like 1A)
- SEPTIN11 (septin 11)
- MLST8 (MTOR associated protein MLST8)
- RRP12 (ribosomal RNA processing 12 homolog)
- SLC1A5 (solute carrier family 1 member 5)
- SLC39A4 (solute carrier family 39 member 4)
- ADRB2 (adrenoceptor beta 2)
- BCS1L (BCS1 ubiquinol-cytochrome c reductase complex chaperone)
- MDN1 (midasin AAA ATPase 1)
- CLEC11A (C-type lectin domain containing 11A)
- CCND2 (cyclin D2)
- WT1 (WT1 transcription factor)
- DLEU1 (deleted in lymphocytic leukemia 1)
- PTGER4 (prostaglandin E receptor 4)
- RPP40 (ribonuclease P/MRP subunit p40)
- MRPL4 (mitochondrial ribosomal protein L4)
- PPAN-P2RY11 (PPAN-P2RY11 readthrough)
- GTPBP4 (GTP binding protein 4)
- RUVBL1 (RuvB like AAA ATPase 1)
- EXOSC5 (exosome component 5)
- DTNA (dystrobrevin alpha)
- CA2 (carbonic anhydrase 2)
- DDX21 (DExD-box helicase 21)
- WDR12 (WD repeat domain 12)
- SLC7A5 (solute carrier family 7 member 5)
- AKAP1 (A-kinase anchoring protein 1)
- ELOVL6 (ELOVL fatty acid elongase 6)
- NTHL1 (nth like DNA glycosylase 1)
- NAT10 (N-acetyltransferase 10)
- PCK2 (phosphoenolpyruvate carboxykinase 2, mitochondrial)
- NOLC1 (nucleolar and coiled-body phosphoprotein 1)
- UTP20 (UTP20 small subunit processome component)
- SLC16A1 (solute carrier family 16 member 1)
- SLC39A14 (solute carrier family 39 member 14)
- NOP16 (NOP16 nucleolar protein)
- TIMM44 (translocase of inner mitochondrial membrane 44)
- PPAN (peter pan homolog)
- FXN (frataxin)
- CBS (cystathionine beta-synthase)
- TPD52 (tumor protein D52)
- DPH2 (diphthamide biosynthesis 2)
- MSTO1 (misato mitochondrial distribution and morphology regulator 1)
- PMM2 (phosphomannomutase 2)
- FAR2 (fatty acyl-CoA reductase 2)
- ALDH18A1 (aldehyde dehydrogenase 18 family member A1)
- TERT (telomerase reverse transcriptase)
- RLIG1 (RNA 5'-phosphate and 3'-OH ligase 1)
- PRMT3 (protein arginine methyltransferase 3)
- AHSA1 (activator of HSP90 ATPase activity 1)
- PSTPIP2 (proline-serine-threonine phosphatase interacting protein 2)
- CCDC86 (coiled-coil domain containing 86)
- XBP1 (X-box binding protein 1)
- EIF3J (eukaryotic translation initiation factor 3 subunit J)
- EXOSC2 (exosome component 2)
- TRAF3 (TNF receptor associated factor 3)
- EIF4EBP1 (eukaryotic translation initiation factor 4E binding protein 1)
- BOP1 (BOP1 ribosomal biogenesis factor)
- STC2 (stanniocalcin 2)
- GRB10 (growth factor receptor bound protein 10)
- TWNK (twinkle mtDNA helicase)
- CTH (cystathionine gamma-lyase)
- RRP1B (ribosomal RNA processing 1B)
- ATF5 (activating transcription factor 5)
- LETM1 (leucine zipper and EF-hand containing transmembrane protein 1)
- SLC19A1 (solute carrier family 19 member 1)
- WDR43 (WD repeat domain 43)
- POLR1C (RNA polymerase I and III subunit C)
- CCL2 (C-C motif chemokine ligand 2)
- TBL3 (transducin beta like 3)
- MMP9 (matrix metallopeptidase 9)
- FKBP4 (FKBP prolyl isomerase 4)
- DNAJA1 (DnaJ heat shock protein family (Hsp40) member A1)
- RRS1 (regulator of ribosome synthesis 1)
- EBNA1BP2 (EBNA1 binding protein 2)
- TRHDE (thyrotropin releasing hormone degrading enzyme)
- PDCD11 (programmed cell death 11)
- REXO2 (RNA exonuclease 2)
- METTL1 (methyltransferase 1, tRNA methylguanosine)
- PSMG1 (proteasome assembly chaperone 1)
- WDR3 (WD repeat domain 3)
- SPP1 (secreted phosphoprotein 1)
- PUM3 (pumilio RNA binding family member 3)
- NUFIP1 (nuclear FMR1 interacting protein 1)
- CHST12 (carbohydrate sulfotransferase 12)
- TAF4B (TATA-box binding protein associated factor 4b)
- GPD1L (glycerol-3-phosphate dehydrogenase 1 like)
- DDX10 (DEAD-box helicase 10)
- IFRD2 (interferon related developmental regulator 2)
- SPTBN1 (spectrin beta, non-erythrocytic 1)
- FBXO41 (F-box protein 41)
- KBTBD11 (kelch repeat and BTB domain containing 11)
- MYC (MYC proto-oncogene, bHLH transcription factor)
- SNORA73A (small nucleolar RNA, H/ACA box 73A)
- TRIM14 (tripartite motif containing 14)
- UBE2J1 (ubiquitin conjugating enzyme E2 J1)
- FASN (fatty acid synthase)
- SLC29A1 (solute carrier family 29 member 1 (Augustine blood group))
- SLC7A1 (solute carrier family 7 member 1)
- RRP15 (ribosomal RNA processing 15 homolog)
- WDR74 (WD repeat domain 74)
- RPIA (ribose 5-phosphate isomerase A)
- HGF (hepatocyte growth factor)
- NDUFAF4 (NADH:ubiquinone oxidoreductase complex assembly factor 4)
- TSR1 (TSR1 ribosome maturation factor)
- CD69 (CD69 molecule)
- TCOF1 (treacle ribosome biogenesis factor 1)
- TTC27 (tetratricopeptide repeat domain 27)
- EXOSC7 (exosome component 7)
- FARSA (phenylalanyl-tRNA synthetase subunit alpha)
- PNO1 (partner of NOB1 homolog)
- CTSG (cathepsin G)
- CHAC1 (ChaC glutathione specific gamma-glutamylcyclotransferase 1)
- CAD (carbamoyl-phosphate synthetase 2, aspartate transcarbamylase, and dihydroorotase)
- FAM216A (family with sequence similarity 216 member A)
- PSAT1 (phosphoserine aminotransferase 1)
- SEH1L (SEH1 like nucleoporin)
- DIMT1 (DIM1 rRNA methyltransferase and ribosome maturation factor)
- NOC3L (NOC3 like DNA replication regulator)
- WDR46 (WD repeat domain 46)
- BCAT1 (branched chain amino acid transaminase 1)
- EIF2B3 (eukaryotic translation initiation factor 2B subunit gamma)
- FUT7 (fucosyltransferase 7)
- MRTO4 (MRT4 homolog, ribosome maturation factor)
- PPAT (phosphoribosyl pyrophosphate amidotransferase)
- PUS1 (pseudouridine synthase 1)
- BATF3 (basic leucine zipper ATF-like transcription factor 3)
- LAMP5 (lysosome associated membrane protein 5)
- PFAS (phosphoribosylformylglycinamidine synthase)
- ENTPD1-AS1 (ENTPD1 antisense RNA 1)
- BCL11A (BCL11 transcription factor A)
- PUS7 (pseudouridine synthase 7)
- MFNG (MFNG O-fucosylpeptide 3-beta-N-acetylglucosaminyltransferase)
- GART (phosphoribosylglycinamide formyltransferase, phosphoribosylglycinamide synthetase, phosphoribosylaminoimidazole synthetase)
- MSTO2P (misato family member 2, pseudogene)
- PFDN6 (prefoldin subunit 6)
- ALDH5A1 (aldehyde dehydrogenase 5 family member A1)
- PES1 (pescadillo ribosomal biogenesis factor 1)

Up in HL60 cells (182):
LPP, ANKRD10, CCNG2, CTNNA1, NR4A3, SIPA1L1, H3C10, IGFLR1, LOC100506718, NUMA1, DSE, MANBA, RPS6KA2, ARID5B, HLA-DRB4, GALC, H2AC13, CHST2, SH3TC1, PDE4B, IL1RN, H2AC17, IL1R1, MTUS1, AMY2A,
FTH1, SAT1, MIR124-1, SLC31A2, SERPINB1, CPNE3, GBP2, KCNQ1, THEMIS2, ADARB1, ACOT9, TNFRSF1B, BEX1, PPP1R16B, IFI30, AMY2B, ABCA1, H2BC5, SLC16A10, HLA-DPA1, LXN, AREG, ASAH1, ADGRE2, DUSP1,
ADD3, ISG20, CTSB, AXL, FADS3, H2AC6, IER3, SDC2, AMY1B, SGPL1, ACVR1, H3C12, KLHL24, GRAMD1B, TNFRSF21, CCL20, H3C3, H2AC7, H3C4, IL24, PLSCR1, THBS1, YPEL5, GAB2, BTG1,
PECAM1, CDK19, NT5E, SATB1, HLA-DPB1, AKAP13, CPQ, PRKAG2, GPR65, MBNL2, FOXN3, PACSIN2, CPD, SGK1, ATXN1, RNASE6, RUNX3, SMOX, MX2, GABARAPL3, ID3, H3C8, APOLD1, HLA-DRA, CD86,
MIR124-1HG, PTPN22, ACTG1P4, KYNU, SAMSN1, AMY1A, DUSP4, CCDC69, HLA-DMA, TIMP1, TSC22D3, AMY1C, VCAN, ARL4C, CBLB, H3C6, LOC441155, BMP6, CCL22, H3C1, RBM47, VNN1, FTH1P5, PDE4D, NR4A2,
MAFB, HLA-DRB1, GABARAPL1, FAM13A, CHN2, RUBCN, RAB31, CLDND1, CEP350, GPR183, RIN3, H2AC16, ANXA1, TGM5, OLR1, HLA-DRB5, ENTPD1, CREM, WIPI1, SSH1, SEL1L3, H2AC15, DOCK4, H2AC12, PIK3R2,
RGS13, FLRT2, H2AC11, CSGALNACT1, ARHGEF40, HGSNAT, ZC3H11A, CTSK, FPR1, BIN1, RASAL1, EPB41L3, SPTAN1, TFPI, LIMS1, H3C11, CFLAR, PILRA, IL10RA, PLA2G7, CASP1, SLA, IL7R, TREM1, H3C7,
PHLDA1, SWAP70, CEBPD, PLCB1, AMZ2, H3C2, RGS2

Down in MCF7 cells (4):
CFDP1, GINS4, ZNF652, GNL3L

Down in PC3 cells (5):
PTX3 CCN2 G0S2 CCN1 SERPINE1

Up in PC3 cells (52):
ABCA1, AKAP12, AQP3, ARL14, B4GALT1, BCL2A1, C5, CCNA1, CD24, CD55, CEMIP, CREM, CTH, DMBT1, DSC2, DUSP1, EPAS1, FLRT3, GK, GK3, GPRC5A, IL11, IL1R2, IL33R, ISG20,
ITGA1, ITPR1, JAK2, KCTD12, LINC00273, LMAN1, LYPD3, MAP7, MCL1, PITPNC1, PLA2G4A, PMP22, PTGES, PTGS2, PTHLH, RAP2A, S100P, SERPINB3, SERPINB5, SERPIND1, SMOX, STC1, TBL1X, TFF1, TFPI2,
TGFB2, TNFSF15

Compound: (-)-isoprenaline
